Gene list: CDCP1
Species: Homo sapiens
Database: Harmonizome dataset CM4AI KOLF21J CRISPRi Gene Perturbation Atlas
Description: CUB domain containing protein 1. This gene encodes a transmembrane protein which contains three extracellular CUB domains and acts as a substrate for Src family kinases. The protein plays a role in the tyrosine phosphorylation-dependent regulation of cellular events that are involved in tumor invasion and metastasis. Alternative splicing results in multiple transcript variants of this gene. [provided by RefSeq, May 2013] (NCBI Entrez Gene Database, 64866)
Set type: gene perturbation
Association: gene-gene perturbation associations by differential expression of gene A following perturbation of gene B
Measurement: gene expression by RNA-seq

Increased expression (263):
IL11RA, SLC4A9, HYAL4, SYNPO2L, GRXCR2, MRPL53, C8orf48, OSR2, ARHGAP36, FETUB, CD300A, GFAP, SLC30A4, SLC35G6, GFRA3, UGT1A8, ATP6V1H, FGF20, NPAP1, USP26, JAG2, SERP1, SLC26A3, ADM, SPINK1,
TNFRSF6B, BTC, PGAM2, GIMAP4, TRIM72, SLC39A2, PTK6, AVP, PRDM12, CAPS, BMP5, ASGR2, CHRNB3, ITIH2, PRR29, ZNF804B, RAMP3, PCDHGA11, PLEKHM2, S100A5, ADAT3, BRINP3, BIRC3, POSTN, PCDH8,
HCST, ARPP21, TNS4, SPNS2, MDM2, TTLL8, ANKK1, GNG13, FXYD2, PRH1-TAS2R14, ALX3, PNLIPRP3, PLN, ELOVL3, GIPR, NBPF14, DOK7, MYL10, CMKLR1, IMPG2, SH3BP1, SYT15, AANAT, FDXACB1, ROPN1L,
COXFA4L2, OR9H1, CIMAP2, CIMIP4, PNMA6F, CPNE8-AS1, RAMACL, TMEM225B, MINAR2, DEPP1, GIPC3, RAG1, GPR83, SHC4, UTS2, PTPRQ, CCDC81, ZNF436, TMEM229A, OR2A7, ZDHHC14, LBHD1, DPF3, SLC22A14, SLC22A16,
TSSK6, HRH1, MAP1LC3C, DEFB1, VIT, S100G, CCR3, CDK5R2, FAM186B, TLR8, IL6, ZIC4, OR2AT4, LRRC8C, AKR1D1, FBXO44, CCR6, CD7, GLYATL3, RANBP3L, EMP1, ENTPD3, DRD4, IFNL4, PLEKHN1,
GRIN3A, CER1, P2RX3, MLIP, ZFP92, KLK8, CLEC4G, CLEC4C, SLC6A17, KCNK2, IGFBP7, OR56A3, CERKL, HSD17B13, MAMDC4, ARL4A, ANKRD63, TAS2R50, SLC7A9, ZSCAN16, TMEM61, CHRNA1, PTPN20, PTPN22, C1orf105,
CAPSL, SLA, ADAP1, INSL6, RIN1, C11orf42, BCL2, ETV3L, CLEC18B, SLC17A7, GOLGA8J, CYP2D6, GPHA2, BCL2L15, PLCL1, AMN, SCNN1D, ITGA8, KIFC1, SIGLEC15, B4GALNT1, ADGRD1, PGR, IDI2, CISH,
HSD11B1, CHST5, TMEM86B, SGSH, GREM2, SHBG, KCNK15, OR4M2, AOC1, PTGDR, TMIGD2, RERGL, ADRA1D, PRAP1, PTCRA, AADACL4, ANKRD7, CYP4Z1, MAGEA9B, SYTL3, SLITRK1, SGMS2, FNDC1, GBA3, NLRP1,
DES, CHI3L2, MROH2A, SMIM22, BOD1L1, TBL2, WNK4, PCDHGB2, GALNT9, GABRD, PRSS55, IL12A, COL11A1, MAGEB17, LPA, PRELID2, TBCC, ATP10B, SLC24A3, OTUD3, TEKT5, EIF5AL1, PHAF1, EIF2B1, PAK5,
REEP5, ZNF565, EIF4B, CPNE2, HEATR3, SLC6A9, SCYL3, SUN2, TMEM106A, RTL8B, PRR5L, CDKN3, ZNF423, DPYS, SNX6, DTWD1, SLC8A2, GALNT12, YJEFN3, PIR, CD46, MRE11, LRRC7, MAPK10, LGALS3,
ZNF536, SFXN4, HLCS, PTPRZ1, YY1, GSTCD, BKGD, MAP3K11, EIF1B, HDHD2, KLHDC9, NRG4, TARS1

Decreased expression (160):
GTPBP8 ENKD1 CCPG1 THAP6 FAM47E ZNF671 HDLBP ADGRE5 RRN3 SLFN13 RRP7A TCP11L2 LIPE TXLNG CCDC15 RAD51AP1 SOX11 TOMM7 VSTM2L HMGN2 EIF1AX TPM1 TCEAL1 CA3 ARSA
CHRNB1 PDZK1 CLVS2 RPL27A IQSEC2 TFPI2 NUDT3 FRMD1 CCDC68 PYDC1 BCL6B SAPCD2 MASP1 NEBL UBA52 CHPF EEF1A1 SLC68A1 GPR143 ELP5 SYT7 H3C2 CPEB1 GPR87 MTPN
MYT1 NSF RNF103 CBX7 SPATA1 NPIPA6 ARL2BP TBL1XR1 NTPCR GLRX TAFA4 UQCRHL ZNF579 ABHD13 SLC37A4 SLC41A2 MRTO4 H3C14 IFT70B HAL CFAP100 RPS27A SLC6A3 HYAL1 SUMO4
BATF3 SOX8 ACTG2 CFAP119 C11orf86 IGSF6 ETV2 FAM110D PCDHGA5 TTLL10 ITGA11 ENTPD2 BCAS1 ANKRD33 APOM ASNS UPK2 REM2 CHD5 MOCS2 DHX8 TBC1D4 PDPK1 FEZ2 MMACHC
CRCP SLC16A14 ANKRD50 PHF23 SLC4A10 LSM10 UBR4 ANXA5 MCM10 ZDHHC24 RPL38 CKS1B STAT5B TCF15 GPBP1L1 MTMR10 TEX2 TFRC CCDC25 COPZ1 RPLP1 SRRM1 CARS2 RPS15A HLA-DQB1
CHRNA4 CFD RHPN2 HSD17B8 ZSCAN31 STK39 AZIN2 HINT1 SLFN5 KRT7 RINL ACTR6 SH3KBP1 MEF2B RPS6KB1 LSM5 SHB ABCB4 STK38L CCNK RPS19 NCK1 ANAPC16 RPL27 SIN3A
AP4B1 TNFAIP2 FGF2 BCL2L11 PRDM11 ENTPD6 ASAP1 GLMN INTS10 LSMEM2
